# BRD-K82577285_DIPROPYLDOPAMINE_MCF7_6.0_h_10.0_um

Organism: Homo sapiens
Source: Harmonizome dataset LINCS L1000 CMAP Signatures of Differentially Expressed Genes for Small Molecules
Set type: small molecule perturbation
Association: gene-small molecule associations by differential expression of gene following small molecule perturbation
Measurement: gene expression by L1000 assay

Increased expression (10):
- IPO13 (importin 13)
- MAT2A (methionine adenosyltransferase 2A)
- FGFR4 (fibroblast growth factor receptor 4)
- ARID1A (AT-rich interaction domain 1A)
- MTA1 (metastasis associated 1)
- ELANE (elastase, neutrophil expressed)
- FRY (FRY microtubule binding protein)
- WEE1 (WEE1 G2 checkpoint kinase)
- AQP3 (aquaporin 3 (Gill blood group))
- CDKN1B (cyclin dependent kinase inhibitor 1B)

Decreased expression (9):
- 1060P11.3
- DSP (desmoplakin)
- FABP5 (fatty acid binding protein 5)
- GPM6B (glycoprotein M6B)
- IGKV3-20 (immunoglobulin kappa variable 3-20)
- KLF5 (KLF transcription factor 5)
- MDK (midkine)
- S100B (S100 calcium binding protein B)
- TGFBR2 (transforming growth factor beta receptor 2)
